# Prenatal Chlorpyrifos Exposure Kidneys GSE131263 1

Organism: Mus musculus
Source: Enrichr library RNAseq Automatic GEO Signatures Mouse
Set type: genes differentially expressed between conditions of a GEO RNA-seq study

Up-regulated or higher (250):
A2m, Aass, Abca6, Abca8a, Abcb10, Abra, Ache, Acot12, Acp5, Adamts15, Adcy7, Add2, Adh7, Adrb2, Afp, Agt, Ahsg, AI607873, Akap6, Akr1b8, Alb, Amy1, Apoa1, Apoe, Apof,
Arhgap22, Arhgef6, Arrb1, Art4, Asb2, Atp2b4, Baiap3, Bdh1, Bhmt, Bmp2k, C1qb, C1qtnf7, C3, Ca2, Camk1d, Capza1b, Cat, Ccdc152, Ccdc27, Ccn1, Ccrl2, Cd68, Cdkn1a, Chodl, Cited4,
Cpeb4, Cpox, Csf1r, Csf2rb, Csrp3, Ctsb, Ctss, Daam1, Dapk2, Ddi2, Dhh, Dmtn, Dnah8, Dnajb4, Dock2, Dok7, Dusp1, Dusp8, Egr1, Epha1, Ero1b, Etnk2, F13b, F2, Fam184b,
Fam20a, Fbxl22, Fermt3, Fga, Fgg, Fhdc1, Filip1, Fn3k, Fos, Fosb, Frmd4b, Fth1, Ftl1, Gabra4, Gadd45b, Gdf10, Glo1, Gm12191, Gm14253, Gm6061, Gm7334, Gpx1, Gvin-ps6, H2-T22, H2-T23,
Haao, Hbq1b, Hgfac, Hhip, Hmox1, Hpd, Hpgds, Hspb8, Ier3, Ifi204, Ift70b, Ighm, Igtp, Inhbb, Irf1, Irf5, Irgm2, Itgb2, Itgb3, Itih3, Itih4, Junb, Kcnj12, Klf6, Klkb1,
Krt14, Krt5, Ldb3, Lin7a, Lrat, Lrp11, Lrrtm3, Ltf, Lyl1, Mafk, Mapt, Mat1a, Mgarp, Mgl2, Mgst3, Mospd1, Mpeg1, Mustn1, Mybpc3, Myo1a, Myom1, Myrip, Ncf4, Nckap1l, Ncoa4-ps,
Ndrg4, Ngef, Ngp, Nhlrc4, Nr1i2, Nrap, Nsg2, Otogl, P2rx6, Parvg, Pde5a, Pik3cd, Pklr, Plce1, Plek2, Plg, Plin2, Plxdc1, Pnpla7, Pnrc1, Ppp1r15a, Ppp2r2b, Prap1, Prnp, Proc,
Proz, Prss12, Psma8, Ptpre, Rab3il1, Rab6b, Rab8b, Rad23a, Ramp1, Rassf5, Rgs1, Rgs2, Rmc1, Rnf144b, Rpl10a-ps1, Rrad, Rtn1, Runx1, Ryr2, Sash3, Scd1, Sema5b, Serinc3, Serpina6, Siah2,
Slc10a4, Slc14a1, Slc16a10, Slc22a4, Slc2a1, Slc41a3, Slc43a3, Slc46a3, Slc6a9, Smpx, Sox6, Specc1, Spon1, Spty2d1, Ssx2ip, Stat5a, Stc2, Steap3, Tagap1, Tal1, Taok3, Tcp11l2, Tdrd9, Tesmin, Tfrc,
Tgfbr3, Tiparp, Tlcd4, Tmcc3, Tmem132c, Tmem184a, Tmem255a, Tnfrsf14, Trak2, Trf, Trim29, Trim58, Tubb2a, Tulp2, Uba7, Ubac1, Ucp2, Unc13d, Unc5a, Usp25, Vangl1, Vtn, Vxn, Wdfy4, Zc3hav1

Down-regulated or lower (250):
Hoxc6, Ankrd24, Adam11, Gata3un, Sall1, Lamp5, Wbp1, Phf19, Crebzf, Ppef1, Gm9083, Zfp764l1, Ccl28, Yjefn3, Gpr162, Gm16167, Negr1, Erdr1x, Gas1, Ggnbp1, Skida1, Nfkbil1, Ppp1r9b, Gm20878, Sapcd2,
Abtb3, Klhl17, Gapdhs, Azin2, Arl10, Ppp1r3f, Hoxb6, Gm4994, Entrep1, Gm2531, Nudt3, Gm10985, Hoxd11, Rpl15-ps5, Cpxm1, Etv4, Hoxa10, Cby1, Amph, Bacc1, B9d2, Ubb-ps, Zfp219, Zfp692, Nle1,
Tril, Hoxd9, GM17661, Rtl5, Rprm, Eif2b2, Nr2f2, Kif26b, Hspbp1, Gm5108, Clcn2, Gm14296, Tpgs1, Khdrbs2, Sh3rf3, Accs, Adra1a, Meox1, Hoxa11, Zfp689, Gm10842, Scarf2, Ajap1, Ccdc177, Zfp428,
Tsc22d1, Gm14288, Ldb1, Tnfrsf13c, Ubtd1, Zfp101, Csf2ra, Pax2, Mpp3, Fcrl5, Hoxb4, Dock5, Gm14391, Zfp664, Fbxl12, B3gnt8, Sft2d1, Zfp444, Fsbp, Gm12830, Stxbp6, Lbx2, Cxcr4, Khdc4, Gm14411,
3000002C10Rik, Pycr3, Galnt15, Hhat, Adprs, BC030500, Tpbg, Hs3st6, Doc2g, Hspa12b, 5730596B20Rik, Hoxa3, Cd83, Defb36, Hoxc10, Tlcd5, Mycn, Gm14382, Syngap1, Uncx, Bcl2, Vwa5b1, Hoxa4, Eme2, Pla2g7,
Gm28230, Six2, Dexi, Rps16-ps2, Gm14593, Crym, Ttc5, Zfp853, Krabd3, Enho, Styx, Fzd2, Tcirg1, Dtx3, Ccl21d, Ntn1, Xylt1, Nudt8, Tafa5, Akirin1-ps, Gm5069, Nell1, Sel1l3, Sncaip, Ccdc157,
Pstk, Hoxc9, Nme4, GM45233, Npm3, Ccdc60, Stard3, Gtpbp6, Etv5, Prok1, Elk1, Cd320, Mthfsd, Lrfn4, Trmt1, Shc2, Zfp13, Mtg1, Ntsr1, Zfp972, Hmgn2-ps, GM21958, Ccdc106, Ppp1r35, Plekhj1,
Hoxc5, Hoxd3, Gm12258, 3110021N24RIK, Hoxa9, Pou3f4, Espn, Hoxb8, Fgfr1, Enc1, Gdnf, Hic1, Odad1, Sat2, STRA13, Morn4, Hoxb3, Tfap4, Btg3, Pimreg, Gm2163, Wnt11, Gm14399, Hoxd4, Tssc4,
Smarcd3, Fance, Rpl17-ps8, Gm7645, Metrn, Sema3f, Ttc28, Hoxb9, Pkdcc, BC100451, Cdk10, Gm43743, Cldn9, Exosc5, 4921509O09Rik, Slc4a3, Foxd2, Clasrp, Pdzd7, Lime1, Vmn2r-ps54, Mrpl12, Gm11841, Spock2, Gal3st4,
Trmt44, Ppie, Gm5934, Gm12959, Gm21988, Zhx2, Gm4294, 5830417I10Rik, Ism1, A730015C16Rik, Hoxb5, Ak1, Fxyd6, R3hcc1, 2810047C21Rik1, Gpr45, B4galnt4, Gm9776, Amigo1, Tle2, Hoxc11, Gtpbp3, Ciapin1, Gfra1, Map3k10

Study: GSE131263
